Organism: Homo sapiens
Source: Enrichr library LINCS L1000 Chem Pert
Set type: genes differentially expressed after treatment with a drug or compound
Resource: https://clue.io/

Up-regulated or higher (11):
- AAK1 (AP2 associated kinase 1)
- CALU (calumenin)
- APBB2 (amyloid beta precursor protein binding family B member 2)
- ADAMTS7 (ADAM metallopeptidase with thrombospondin type 1 motif 7)
- CFAP68 (cilia and flagella associated protein 68)
- DNTTIP2 (deoxynucleotidyltransferase terminal interacting protein 2)
- FBXO24 (F-box protein 24)
- EIF4B (eukaryotic translation initiation factor 4B)
- PPP2R5D (protein phosphatase 2 regulatory subunit B'delta)
- LDLRAP1 (low density lipoprotein receptor adaptor protein 1)
- PWP1 (PWP1 homolog, endonuclein)

Down-regulated or lower (1):
- CEP85 (centrosomal protein 85)

Gene set: CPC015 MCF7 6H-deoxyrhapontin-10.0
